mevalolactone-5738
Homo sapiens, Harmonizome dataset CMAP Signatures of Differentially Expressed Genes for Small Molecules

Set type: small molecule perturbation
Association: gene-small molecule associations by differential expression of gene following small molecule perturbation
Measurement: gene expression by microarray

Increased expression (98):
- AAGAB (alpha and gamma adaptin binding protein)
- ABCG1 (ATP binding cassette subfamily G member 1)
- ACRV1 (acrosomal vesicle protein 1)
- ADAM22 (ADAM metallopeptidase domain 22)
- ADGRB1 (adhesion G protein-coupled receptor B1)
- AKR7A3 (aldo-keto reductase family 7 member A3)
- ALDOB (aldolase, fructose-bisphosphate B)
- AMH (anti-Mullerian hormone)
- APBB1 (amyloid beta precursor protein binding family B member 1)
- APC2 (APC regulator of Wnt signaling pathway 2)
- APOE (apolipoprotein E)
- APOM (apolipoprotein M)
- ARRB1 (arrestin beta 1)
- ARTN (artemin)
- ATP9A (ATPase phospholipid transporting 9A)
- BCL2L11 (BCL2 like 11)
- BLTP1 (bridge-like lipid transfer protein family member 1)
- BUB1 (BUB1 mitotic checkpoint serine/threonine kinase)
- C1orf54 (chromosome 1 open reading frame 54)
- CACNB1 (calcium voltage-gated channel auxiliary subunit beta 1)
- CCDC71 (coiled-coil domain containing 71)
- CDKN1C (cyclin dependent kinase inhibitor 1C)
- CEBPA (CCAAT enhancer binding protein alpha)
- CHRNA6 (cholinergic receptor nicotinic alpha 6 subunit)
- CLDN3 (claudin 3)
- CNPY4 (canopy FGF signaling regulator 4)
- COL1A1 (collagen type I alpha 1 chain)
- COL7A1 (collagen type VII alpha 1 chain)
- COMT (catechol-O-methyltransferase)
- COPE (coat protein complex I subunit epsilon)
- CREM (cAMP responsive element modulator)
- CTIF (cap binding complex dependent translation initiation factor)
- CYBRD1 (cytochrome b reductase 1)
- DMWD (DM1 locus, WD repeat containing)
- DMXL2 (Dmx like 2)
- DPY19L1P1 (DPY19L1 pseudogene 1)
- DRC4 (dynein regulatory complex subunit 4)
- DTNA (dystrobrevin alpha)
- DYNC1LI2 (dynein cytoplasmic 1 light intermediate chain 2)
- E2F4 (E2F transcription factor 4)
- EGFR (epidermal growth factor receptor)
- EPB41L1 (erythrocyte membrane protein band 4.1 like 1)
- FBXW10B (F-box and WD repeat domain containing 10B)
- FCGR2C (Fc gamma receptor IIc (gene/pseudogene))
- FHIT (fragile histidine triad diadenosine triphosphatase)
- FKBP15 (FKBP prolyl isomerase family member 15)
- GPC3 (glypican 3)
- GPM6A (glycoprotein M6A)
- GPX3 (glutathione peroxidase 3)
- HNF4A (hepatocyte nuclear factor 4 alpha)
- HOOK1 (hook microtubule tethering protein 1)
- HSF1 (heat shock transcription factor 1)
- HSPA1L (heat shock protein family A (Hsp70) member 1 like)
- ID2B (inhibitor of DNA binding 2B (pseudogene))
- IZUMO4 (IZUMO family member 4)
- KCNAB1 (potassium voltage-gated channel subfamily A regulatory beta subunit 1)
- KIAA0319L (KIAA0319 like)
- KIR3DS1 (killer cell immunoglobulin like receptor, three Ig domains and short cytoplasmic tail 1)
- KLHL25 (kelch like family member 25)
- LAMB4 (laminin subunit beta 4)
- LEF1 (lymphoid enhancer binding factor 1)
- LMO2 (LIM domain only 2)
- MAU2 (MAU2 sister chromatid cohesion factor)
- MICAL2 (microtubule associated monooxygenase, calponin and LIM domain containing 2)
- MRPL52 (mitochondrial ribosomal protein L52)
- MST1L (macrophage stimulating 1 like (pseudogene))
- MTCL2 (microtubule crosslinking factor 2)
- ODF2 (outer dense fiber of sperm tails 2)
- OPCML (opioid binding protein/cell adhesion molecule like)
- PCDHGA1 (protocadherin gamma subfamily A, 1)
- PKD1L1-AS1 (PKD1L1 antisense RNA 1)
- POSTN (periostin)
- PRKAR2B (protein kinase cAMP-dependent type II regulatory subunit beta)
- PRKDC (protein kinase, DNA-activated, catalytic subunit)
- PRKG2 (protein kinase cGMP-dependent 2)
- PRPH2 (peripherin 2)
- PSG6 (pregnancy specific beta-1-glycoprotein 6)
- RAB6B (RAB6B, member RAS oncogene family)
- REM1 (RRAD and GEM like GTPase 1)
- RGS4 (regulator of G protein signaling 4)
- RHEB (Ras homolog, mTORC1 binding)
- RSU1 (Ras suppressor protein 1)
- SEMA4A (semaphorin 4A)
- SERPINA4 (serpin family A member 4)
- SOX21 (SRY-box transcription factor 21)
- SP110 (SP110 nuclear body protein)
- ST7L (suppression of tumorigenicity 7 like)
- STUM (stum, mechanosensory transduction mediator homolog)
- TBR1 (T-box brain transcription factor 1)
- TGFA (transforming growth factor alpha)
- TMPRSS3 (transmembrane serine protease 3)
- TRD (T cell receptor delta locus)
- TULP2 (TUB like protein 2)
- USP27X (ubiquitin specific peptidase 27 X-linked)
- YBX3 (Y-box binding protein 3)
- ZCWPW1 (zinc finger CW-type and PWWP domain containing 1)
- ZNF500 (zinc finger protein 500)
- ZNF76 (zinc finger protein 76)

Decreased expression (98):
LYL1, ZNF862, MX1, CLSPN, UAP1L1, CLDN11, ADAP2, PELI1, CCDC9, MGAT4A, TINAGL1, FAN1, GIT1, FOXA1, RHOBTB1, CA8, NEAT1, ASIC3, IFIT2, CXCL3, CDK6, BIRC3, IFNA14, IPO8, YY2,
ALDH2, PIDD1, LY6G5C, CHRNA10, PEX26, MTA2, DHX35, MFGE8, H3C2, VN1R1, HIRA, CYP2B7P, NPM3, TENM1, MDFI, DNAH7, VGF, IL6, GLB1L, SLC39A7, IFNAR1, SLC14A1, ZNF276, FUT1, RNF122,
TH, KLF3, SDC3, EFNB1, PITPNM1, CDK3, ZBTB22, DNAI4, CGREF1, NDE1, TIGD6, CDON, LMNB1, NDRG4, LRP2, MED22, TCEAL2, MAGEB2, SHPK, FER, SCN10A, EMSY, HDAC4, RAC3, GNG4,
SERPINB2, ERMAP, VEGFB, IL12A, PIGZ, IREB2, TEAD3, EYA4, ZNF747, H2AC13, SMARCD3, DUSP8, GAB2, NUBP2, ZNF480, ACVR2B, ZNF668, NABP1, MAGEF1, OR12D2, HOXC4, H2BC14, MXD3
